Gene list: Up-regulated Genes In Dorsal Root Ganglia Of Dox Treated FRDAkd Vs WT Mice At 16 Wk GSE98790
Species: Homo sapiens
Database: Enrichr library HDSigDB Human 2021
Study: GSE98790
Set type: gene signatures collected for Huntington's disease research
Resource: https://www.hdinhd.org/

Genes (10):
- GPNMB (glycoprotein nmb)
- RAB38 (RAB38, member RAS oncogene family)
- MMP2 (matrix metallopeptidase 2)
- MMP12 (matrix metallopeptidase 12)
- MS4A7 (membrane spanning 4-domains A7)
- EMID1 (EMI domain containing 1)
- IFI44 (interferon induced protein 44)
- OASL2P (2'-5' oligoadenylate synthetase like 2, pseudogene)
- CSRP2 (cysteine and glycine rich protein 2)
- TUBB6 (tubulin beta 6 class V)
